Gene list: BRD-K72161690
Species: Homo sapiens
Database: Harmonizome dataset LINCS L1000 CMAP Chemical Perturbation Consensus Signatures
Set type: small molecule perturbation
Association: gene-small molecule associations by differential expression of gene following small molecule perturbation
Measurement: gene expression by L1000 assay

Increased expression (260):
MOGAT2, SRRM2, RARS1, PA2G4, MC4R, ZNF507, NT5E, SEC24C, DDB1, ADNP, PLA2G7, IL15RA, FOLH1B, SETD1B, CKAP5, ANKRD6, GRHL2, STAP2, CHST1, SQOR, BUB1B, GLS2, PLAG1, ZER1, KLK8,
PMAIP1, API5, PTPRR, FEM1B, RUNX3, RPP38, NOL4, WDR26, STIMATE, PRC1, OR12D3, ZBED2, MAB21L4, LAMA4, VAV3, OR6A2, MRM1, RPUSD2, MXRA5, NAA50, TMEM132A, POLR3B, IK, ADAMTS6, ZNF281,
CCNE1, ZNF180, IFNA14, CSPP1, CTPS1, TRIP12, KPNA1, CNOT6, UPK3B, CACNA1D, ERBB3, NTNG1, DDX3X, HDAC9, LRRN2, SRSF11, TUBG1, SMC4, IFNA21, DGS2, KDM5C, GCLC, CCL8, CLEC4E, HMGXB3,
SMC1A, LRRK1, CHTOP, PATJ, CNKSR2, GDF15, ZNF671, UBE3A, CDH12, MED15, KLHL20, BRD4, UBE2O, NUP153, KCNA1, TRIM33, CXCL10, STXBP3, RAD54L2, PLAGL1, PPP1R10, TRIM52, MEX3D, KLK10, MEIS2,
ASF1B, ZNF204P, CA1, MCTP2, SON, ZCCHC2, RAP1A, SPAG1, KMT2B, SCAMP5, HSD17B1, ARID3A, ELK4, KCNN2, CDH13, TDRD12, LNPEP, YIF1B, FARP2, ZNF451, ASIC2, ERBB4, DEPDC5, CCT8, WT1,
SLC38A1, YTHDC2, EIF3M, ADAP1, SMARCC2, INTS1, SLCO3A1, USP12P1, BRWD1, OVGP1, CHST4, RRM1, RPA1, GPNMB, RAD21, APOL1, IFNA10, CHODL, FKBP15, RESF1, WT1-AS, ITIH4, MEIS1, ARGLU1, SUGP2,
DHX16, ANKS1B, ZNF146, WDR77, CRYBG2, ARHGAP33, SAP30L-AS1, FBXW11, FHOD3, C2CD2L, LIMK2, PI4KA, ERGIC2, NBR1, HOOK1, MICAL3, DHX9, RGS13, PPP1R9A, LPIN2, CHERP, DUSP4, ENGASE, ESPL1, DMXL1,
SNX27, ITGB1BP2, KIFC1, SF3A1, FAM20B, POLRMT, EIF3E, MRM2, IDO1, KCNJ10, CXCL9, ZNF227, FEN1, RAD23A, MC2R, TCEA1, MAN1A2, TMEM147-AS1, NSMAF, IFNA7, YTHDF2, THOC2, GGA3, SNX13, ACAP2,
E2F3, WIPF2, MACROH2A1, WNK1, PRRC2A, HSP90B2P, BRD8, GON4L, STX16, MBNL1, CEP350, GPSM2, THSD4, STK25, PPIL2, TRAPPC11, MORC2, PEX5L, LARP4B, LRRFIP1, GUCY2F, ZNF839, OR1G1, PUM2, TELO2,
CSDE1, ZNF702P, SMG8, NOC2L, WDR82, TAAR2, MIER2, KIF13A, SH2D2A, XPO1, SMARCB1, CYP4F3, TMEM109, IFNA16, IL12A, UBE2D2, KHSRP, TASOR2, NSUN5P1, BAZ1B, ETS2, DDX17, ZC3H7B, CLXN, RCOR1,
RIC3, TAF15, SMG9, NF1, BMP1, NEU3, BRD7, DRD1, GBP1, CHN2

Decreased expression (193):
GLB1 ANO10 LDAF1 KANK3 CSRP2 ADAMTSL2 HSD17B7 GSR FGF17 STXBP2 CXCL14 KLF2 PDLIM1 DLGAP5 GPX3 MFAP4 GEMIN7 NPC2 CALML3 FBLN5 NFKBIA HOXA5 ZNF189 ESPN CYP20A1
HEY1 GUF1 SSTR5 CTNS TP53TG1 VPS37B HP1BP3 RENBP SNTG2 ATRAID NFIL3 BDH2 DBH WFDC8 RABEPK DCAKD LMAN2L LYRM9 LGALSL KCNQ2 NOS2 ETV3 KAZALD1 CLEC3B G0S2
PLA2G10 KCNIP2 RBMS3 EFCAB11 ANKRD1 GBX2 PDK1 TUBA1A CCNB1IP1 MUC5AC ANG GPALPP1 GATC UBE2D4 RPP30 TNFAIP3 NIPSNAP1 CXCL2 MATN4 TBX10 DEXI TNP1 ATP1A3 MAP2K6 CHI3L2
FABP3 FMO4 TUBB2B GLB1L MAP3K13 ATP6V0E2 CHRNB1 SCRG1 RETN EBF2 ATF3 FCGRT CHPF SCN5A UGP2 C4BPB DNASE1L1 RFC2 PKIA TAGLN TIPARP ACAT1 SLC17A5 ACSS3 MYL9
C12orf43 EDNRA SULT1C2 STON1 CRYAB ZNF669 GPC3 GSN LYPD3 TRMO IL24 NCAPG CTNNBIP1 SOX9 SIX3 AMELY AGR2 AKR1B10 MLXIPL CPE ANKRD40 PRDM8 ARHGEF5 FGF21 CYTL1
COX16 KLF9 ATP7B HBB LIPG LTB PHKG1 MRPL49 PIGR RRAS CCL21 SPX TIPIN AKT1 PGCKA1 FER AIF1 PHAF1 CCDC106 TPSAB1 BCL2L11 IFI6 RHOB S1PR2 ADAMTS3
MSMO1 MT1X GNB1 GRAP2 APBB1IP ATP6V0A4 GRTP1 PDIA4 SPRY2 APAF1 BABAM2 PIGA RAB8A KRT33A ACKR1 ICAM4 FRZB NME4 ARR3 GINS4 PYY2 LRRC20 ERCC8 LIN7A HADHA
SELE TUBA1C GLRA2 HS1BP3 PDK3 HYAL1 JAM3 HACD1 RAB3IL1 PEX5 ADAMTS8 ATXN7L1 DECR2 S100P TSLIG2 ANGPTL7 MATN3 ICAM1
